# LJP005 BT20 3H-WH-4-025-1.11

Organism: Homo sapiens
Source: Enrichr library LINCS L1000 Chem Pert
Set type: genes differentially expressed after treatment with a drug or compound
Resource: https://clue.io/

Up-regulated or higher (16):
- ACSL1 (acyl-CoA synthetase long chain family member 1)
- CLEC11A (C-type lectin domain containing 11A)
- EPB41L3 (erythrocyte membrane protein band 4.1 like 3)
- EPM2AIP1 (EPM2A interacting protein 1)
- ERBB3 (erb-b2 receptor tyrosine kinase 3)
- GNA15 (G protein subunit alpha 15)
- GOLM1 (golgi membrane protein 1)
- PDCD4 (programmed cell death 4)
- PDZK1IP1 (PDZK1 interacting protein 1)
- PROM1 (prominin 1)
- RFC5 (replication factor C subunit 5)
- SLC2A5 (solute carrier family 2 member 5)
- TMT1A (thiol methyltransferase 1A)
- TSC22D3 (TSC22 domain family member 3)
- TSPAN3 (tetraspanin 3)
- TUBA1A (tubulin alpha 1a)

Down-regulated or lower (38):
ABAT, AKAP12, ALDH1A3, ATF3, CCL4, CCN1, CCN2, CDH1, COL14A1, COMP, DUSP5, EDN1, EFNB2, EGR1, EGR2, FOSB, FOSL1, GADD45A, HBEGF, HDAC9, LPAR6, MAFF, MTCL1, MYC, NRIP1,
NRN1, NTRK2, PHLDA1, PLK2, RCBTB2, RRAS2, SPRY2, TIPARP, TM4SF1, TMEM14A, TRD, TRDV3, ZIC1
